Organism: Homo sapiens
Source: Enrichr library LINCS L1000 Chem Pert
Set type: genes differentially expressed after treatment with a drug or compound
Resource: https://clue.io/

Up-regulated or higher (15):
- IPO13 (importin 13)
- SMARCA4 (SWI/SNF related BAF chromatin remodeling complex subunit ATPase 4)
- CD40 (CD40 molecule)
- ZSCAN2 (zinc finger and SCAN domain containing 2)
- RMC1 (regulator of MON1-CCZ1)
- CASP10 (caspase 10)
- ZSCAN5A (zinc finger and SCAN domain containing 5A)
- GPR161 (G protein-coupled receptor 161)
- ZSWIM1 (zinc finger SWIM-type containing 1)
- AURKA (aurora kinase A)
- BHMT2 (betaine--homocysteine S-methyltransferase 2)
- CMPK1 (cytidine/uridine monophosphate kinase 1)
- CRY2 (cryptochrome circadian regulator 2)
- HDAC6 (histone deacetylase 6)
- DUSP22 (dual specificity phosphatase 22)

Down-regulated or lower (17):
- PNLIPRP2 (pancreatic lipase related protein 2 (gene/pseudogene))
- PRDM16 (PR/SET domain 16)
- ADCY2 (adenylate cyclase 2)
- ATF1 (activating transcription factor 1)
- ARHGAP28 (Rho GTPase activating protein 28)
- BIN1 (bridging integrator 1)
- NR2F6 (nuclear receptor subfamily 2 group F member 6)
- BCLAF1 (BCL2 associated transcription factor 1)
- HNRNPH3 (heterogeneous nuclear ribonucleoprotein H3)
- AKT1 (AKT serine/threonine kinase 1)
- AMDHD2 (amidohydrolase domain containing 2)
- TBC1D1 (TBC1 domain family member 1)
- EPS8 (EGFR pathway substrate 8, signaling adaptor)
- CHD7 (chromodomain helicase DNA binding protein 7)
- PRCP (prolylcarboxypeptidase)
- C11orf71 (chromosome 11 open reading frame 71)
- ERAP1 (endoplasmic reticulum aminopeptidase 1)

Gene list: CPC001 PC3 24H-aloisine-10.0
